Gene list: BA-39-HG26_1uM
Species: Homo sapiens
Database: Harmonizome dataset NIBR DRUG-seq U2OS MoA Box Gene Expression Profiles
Description: Dose=1uM, Methoxsalen, Cytochrome P450 CYP1A2 Inhibitors;DNA-Damaging Drugs targeting CYP1A2 (Novartis, 4114)
Link: https://pubchem.ncbi.nlm.nih.gov/compound/4114
Set type: drug perturbation
Association: gene-drug perturbation associations by differential expression of gene following drug perturbation
Measurement: gene expression by RNA-seq

Increased expression (510):
ATP6V0B MMP9 TGM2 MT2A HMGA1 PSMD2 MMP1 HRNR TNIP1 SLC25A37 KISS1 TIMP1 ID3 MFSD2B EFHD2 TM4SF1 IL1A PLAUR IL32 BOP1 SAA2 PPIF RANGAP1 ESM1 CXCL8
MYEOV IL4I1 ARPC1B FOXD1 SSR3 PFN1 SMAGP SNU13 SDC4 SELENOM UPP1 SYTL3 LINC02762 FKBP1A TIMM13 TMEM132A ATP5MC1 SPHK1 IFITM3 PSMG3 SPNS1 IPO4 NEDD4L ITPA CTSB
PPP1R18 SHC1 TMEM205 ETV4 CSNK1E CTSS ITGB5 CSF2 CD59 NFKBIA FHOD1 SF3B5 NFKBIE ARHGAP22 BIK EIF3C TOMM34 SLAMF9 DDX41 FOSL1 TRAP1 ADRM1 SPRR2D SCG5 FXYD5
VSTM1 ROBO4 TMEM147 PLEC EEF1AKMT4 EXOSC4 SRMS AGTRAP IRAK1 AUP1 MAPKAPK3 RHOF GSTO1 GADD45GIP1 TSPAN4 PHC2 MAP2K3 RELB FAU RPL35 PES1 RNASEK AP2S1 SCAMP3 RPLP2
ALG3 ATAD3B CIB1 MVP KCNMA1 ZNHIT1 CLMB ZNF593 MRPS34 MPRIP NHP2 TMEM208 UBA52 NTMT1 MYDGF CD44 PHB2 ARPC4-TTLL3 IL24 CTPS1 CCL20 CXCL3 PLAU TRAF1 COTL1
SERPINA1 MRPL12 SNRPB RRP7A PPIB EIF4EBP1 FASTKD4 HGS CCT7 SEMA7A FARSA IER3 KRT18 SH2D5 TANK ZNRD2 MMP3 IFRD2 HSPA8 RUVBL2 MCRIP1 NDUFAF8 PPY EIF6 MAP7D1
PRELID1 DMAC1 ESRRA GUK1 RHOC AMPD2 LSM7 NUDC CCND3 SZRD1 LAMC2 ALPL PI3 C8orf33 YRDC MRPL41 KATNB1 DCTPP1 SEC61A1 PPM1F ATP5F1D SDF2L1 STOML2 ATOX1 CDC37
SNX8 KIFC3 CCL3 NME1 ASL RPS15 TSPO NOP16 HSPBP1 WWC1 EXTL3 DHX37 TMEM158 INF2 TPD52L2 GPR176 IKBKE YIF1A DDX56 IMP4 SLC25A19 LAPTM5 BOLA2B PPP6R1 TPM2
SHISA5 FJX1 CATSPER1 SSR4 VPS25 OSBP2 WDR46 FAM174C SLC52A2 MTLN SOD2 ELOVL1 MEAK7 NOC2L CENPX SCO2 TSPAN5 MT1H NFKB2 SLC3A2 NAA10 BIRC3 MRPL52 EIF3G EIF5AL1
PSMB7 LSM10 LOC112694756 ZC3H12A TRIM27 EXOSC5 OXLD1 EHBP1L1 MGLL CLEC11A CD63 NOC4L TPST1 EMC6 NDUFB10 NOXO1 BCAP31 PSMD8 TMEM109 ALKBH2 DNMBP FAHD2B MRPS25 CYSTM1 MYL2
GRAMD1B POLR1D MICOS13 FKBP1C POLD2 UBB IMPDH1 POP7 CLPP LTBR RRP9 NPDC1 RPS19BP1 RPL18A ENTR1 HDAC5 PSME2 SQSTM1 EDF1 PSMC3 PLPP2 GPANK1 AMDHD2 G0S2 RGL2
IFITM2 ANTXR2 RAC2 B3GAT3 OAF PFDN2 GRINA UBALD2 DUS1L CLTB LRRC8A PPAN-P2RY11 EVA1A VEGFC AVPI1 CD82 RPL37A TOMM5 CASP4 BUD31 PKMYT1 TUFM NPM3 LAMA1 MRPL55
RAD23A NOP56 BID PTGES3L-AARSD1 FBXW5 TUBA1C PTX3 RNF145 RNF181 NDUFS7 MRPL54 GPR3 NCLN AURKAIP1 GRWD1 MGAT4B POLR2I DRC4 CENPB GALE DFFA PDLIM4 CHPF RPS9 TTLL12
DCBLD2 NOL12 UQCR11 CSNK2B SYNGR2 PUSL1 PPP1R15A POLR3K DNPEP NLE1 PPP1R14B SNAPC2 IDH3B PSMD4 COX6B1 RELT PRDX5 IDH3G RPP21 TOMM40 KCNN4 MAPK12 BRK1 RPS6KB2 TRABD
CINP PSMB3 RPL22L1 HLA-E TMEM154 WDR74 CLIC1 TNFRSF12A GIT1 AREG RACK1 WDR54 DGKD DCDC2C NR4A3 PPP5C GDPD5 MRPS2 PDCD11 ARC SLC25A21 DNLZ UCK2 TMBIM1 CISD3
BEX2 POLR2L ABHD14A-ACY1 QSOX1 UBC BDH1 TRAF7 NPAS2 YWHAB PLOD3 CCDC85B PTPRR KRTAP2-3 OPTN LYPLA2 TBL3 PLK3 TRPM2 RPS5 ATAD3A CBX7 UROD GMFG ATP5ME NDUFA11
MYCT1 HDAC9 EMG1 OCIAD2 TAC4 ELF3 PTGES2 CORO7-PAM16 MT1X TMEM200A OSCAR AK2 ZNF749 LETM2 NRG1 PNPO MMP10 RFTN1 ISG20 SLC22A1 MBOAT7 IL7R INTS11 ATP6V0E1 ST3GAL4
TWNK RNF40 ADGRE1 CCT3 DCTD GLYCTK SYNJ2 POLR3D CLUH FAHD2A MRTO4 TOM1 NLRP3 LPXN SGTA CAMK2N1 TREX1 CDO1 CCDC137 CYB5R1 SRPRB RRP1B MRPL15 RHOG EIF3B
CDC123 MAPKAP1 ZBED2 SSNA1 LGALS1 HSP90AB1 ASPSCR1 CNPY2 CAPN2 ARFRP1 BUD23 SLC20A1 DPM2 SNRPD2 FIS1 NIBAN2 ZNF787 TEAD4 ERCC1 MFSD12 RPS21 CISD1 TEX264 ZNF442 TAPBP
TMEM33 GPAT4 TPGS1 OPA3 EBNA1BP2 FAM177B RPL8 CYLD SH3BGRL3 DNPH1 LCLAT1 COL17A1 RNASEH2A SP140 CHTF18 ZNF581 PRPF6 HOMER3 LCE1C ERRFI1 FRMD8 LY6K MDH2 MTSS1 IL11
DDX54 PPP1R9B KRT15 BAG6 RSL1D1 BCL2L1 RAB11FIP3 COMMD5 SLC19A1 TTC9B

Decreased expression (473):
TMSB4X, PDLIM1, HAPLN1, TPM1, SMIM29, CRYAB, CLPTM1L, CPA4, EDN2, PCLO, ALOX5, KRT17, ACKR3, S100A10, MAGED1, KRT80, COL1A1, SNAPC1, LOXL4, MMP24, SDC2, COL16A1, SPARC, CXCL14, LMCD1,
GSTM4, CLU, SLC12A7, CALB2, FSTL1, GSN, MN1, MDK, GADD45B, RHOB, NPPB, TMEM37, MAB21L4, CRABP2, RHOBTB3, GLIPR2, GLS2, EDIL3, TAGLN, TNNI3, SSC4D, ERG28, FHL2, LOXL1, TIMP3,
GXYLT2, LZTS3, PFDN1, PMEPA1, NXN, LOC102724023, MARCKSL1, METRNL, FKBP9, HSPB1, CREB3L1, LRRN1, RAB11FIP4, PKIB, BMP4, PARD6G, REXO2, CALM1, MAP1B, KRT75, COL5A1, RAB7B, CTSL, IGFBP5, SMAD6,
CNN3, RAB11FIP1, CNN1, AKIP1, DYSF, JUND, APLP1, FOXS1, TUFT1, WNT11, ADGRG1, L1CAM, GNAS, ZCRB1, SERPINE1, SOCS1, AP1M2, IDH1, MOB3B, DKK3, CD70, CDKN2C, ARHGEF40, SCD, ZCCHC24,
C1QTNF12, LFNG, ARL6IP1, NCAPG, ANXA10, STMN1, TNNT2, TMSB15B, NDN, CLDN4, RNF187, KCNMB4, OSBPL10, TMEM200C, TPT1, CASTOR1, NREP, CYTH3, PXMP2, SH3BP5, FOLR2, KCNH2, MSMO1, C1orf198, TRIM16,
SYNPO, KIAA1671, PCLAF, TGFB2, TEAD2, SHOC1, FDXR, F2R, HEXIM1, MAGED2, FDFT1, QPRT, FKBP1B, SERPINH1, SMPDL3B, IMPA2, KDELR3, DNAJB2, HS6ST1, PDXK, NEURL1B, SELENOW, TNS1, PALLD, KLC3,
CXXC5, CNPY4, CCDC3, UGP2, TCP11L1, NUCKS1, PLAC8, PGM1, CBX1, CBX5, GPT2, RAB32, GPC6, TRIM58, RUNX2, PCDHB16, FXYD6-FXYD2, ZNF503, KIF20A, GALNT17, GP6, RFK, DNAJC1, SNRPN, SYNGR3,
SPTAN1, MRGBP, SCX, MRFAP1, RPS27L, MYCBP2, ZNF395, TUBB2B, SCHIP1, PLEKHA8, ECH1, MCC, BCAM, NOTCH3, EIF2AK1, AMPH, FLOT1, HMGN2, ZXDB, YPEL1, ZXDC, TYMS, RASSF4, VAMP1, CSRNP2,
MUSK, RRM2, KCNK1, RTN4R, CCNG2, SARAF, MUC3B, IQCB1, RTL8C, CCL26, HPS4, HOXC13, ABLIM1, RHOBTB1, PEBP1, CDR2, HMX2, BMPR2, LAMA5, RHOA, EEF1A1, UCP2, TCF7L1, EFEMP1, LYPD1,
BEST1, C1QL1, CA12, ZNF695, SLC25A1, ZNF608, OLFML3, RAD21, ADD1, HMGB2, ALDH3B1, DIPK1A, ENAH, ARHGAP29, WBP1, FTH1, SMCO4, CFAP58, ADI1, PLCE1, PLPP4, MBOAT2, HAUS4, RBP1, CTSV,
MAGED4B, JUP, CASP6, FADS2, ASPHD2, RTN4RL2, PLCXD1, OAT, CDC6, SDK1, HADH, HNRNPA1, SOX4, TARDBP, SMYD2, ZKSCAN2, P4HA2, CFH, SRI, SSBP2, RAB26, HOXD11, MFAP2, ASS1, NIPSNAP1,
PHGDH, RTF1, PAPSS1, ZSCAN29, S100A4, CREB1, SETD9, TENT5B, PPIC, POMZP3, WNT5B, MTHFD2, SFT2D2, RIPOR2, TPGS2, FAM117A, PIANP, DDIT4, DCHS2, FAM171A1, APLP2, FRMD5, HCFC1R1, HMGB3, PODNL1,
SLC29A4, CD109, RAP2B, COMMD6, CASK, SPA17, TMEM98, ZCCHC3, GLO1, TMEM45A, LGALSL, ARL3, COBL, PDLIM2, LRRC37B, SDC3, ARVCF, LPCAT3, IDH2, PLK2, AKR7A2, GABARAP, XXYLT1, SDR39U1, DBI,
VTI1B, SH3BP4, GPNMB, CNFN, PCYOX1, KREMEN2, CLIC3, GSTK1, TP53I11, LITAF, SSB, COPA, TUBB2A, NPC2, AOPEP, TMEM255A, CKAP5, FBXO21, PIK3R3, RIMS3, DNAJC25-GNG10, SC5D, SDHC, MORF4L1, DHRS2,
ZNF404, CDC42EP3, VMP1, METTL21A, PIF1, NCK2, LONP1, EHD2, COL18A1, TMEM14A, LCK, SLC35G1, SERINC1, TNNT1, RBM5, USP22, CYB5A, CENPH, GALNT10, ARMCX3, RPL5, CDKN1B, MINDY4, SPIDR, ST13,
JPH3, RNF103-CHMP3, KLK6, GAMT, PSD3, TMPRSS3, RTL8A, ANXA8L1, ERP29, GNPTAB, DHCR7, YIPF1, ARL5B, ERBIN, VAPB, JAM3, KRT8, RARRES2, PSRC1, RTN1, NFIB, NAP1L1, RARG, MOXD1, KANSL1,
CDK4, YWHAZ, KSR1, JADE1, ASH2L, TK1, PRSS16, ARL8A, BABAM2, REXO5, TTPAL, ZBTB5, EIF4E3, PCDHB5, TRIM6-TRIM34, CGNL1, TRIM26, PPM1D, TGFBI, PRAME, TENM3, MEX3C, HNRNPD, VASN, SNAP29,
DDB2, SYTL1, MELK, CDK2AP1, PTMA, TTYH1, SERTAD4, CCDC93, SEPTIN3, LGMN, ACTG1, WWC2, ACSL3, ZSCAN5A, IRF2BP2, TRERF1, SMC5, UXT, PANK3, N4BP1, CHRD, ATF7IP2, CCDC117, ZRANB1, FTO,
HR, SLC6A16, DDHD1, UBL4A, CDK14, LCTL, PTPMT1, TICRR, IL10RB, FLYWCH2, CMC4, TGM1, STX2, FANCD2, ADORA1, SRR, HOXC11, NDRG1, ARMCX2, MYL9, CCDC80, QRICH1, KIF3C
